# CPC006 VCAP 24H-tw 37-10.0

Organism: Homo sapiens
Source: Enrichr library LINCS L1000 Chem Pert
Set type: genes differentially expressed after treatment with a drug or compound
Resource: https://clue.io/

Up-regulated or higher (252):
MEST, CBLL1, CALM1, CAT, MAGI2, CASKIN2, S100A13, CXCL9, TAF4, HEMK1, APEH, GTF2E2, COQ8A, GPR22, C2CD2L, CEP170, GOLGA1, TEX41, RBCK1, DDX52, FGA, RSU1, GYPA, CEP85, BTD,
C19orf53, SLC2A6, B9D2, TCP11L1, ASIC2, CMAS, CLCN7, TMEM97, PPP2R5B, DHRS12, AK2, STX1A, BAG4, HTR3A, ISL1, DDB1, HIP1R, ATG12, P2RY2, ADH5, CREBBP, GHRHR, TMEM230, TLCD3A, BBS9,
HTR2C, CREM, GHR, C1QB, MYO1F, PGM1, NPHP4, CA5BP1, ADCY2, DCAF10, CHRNA9, ANO2, CLN3, AKR1C3, LAMA1, SORBS3, SMYD3, PPP1CC, ACO2, CD53, RAP1GAP, HOXB8, PAK4, FAIM, ACSL1,
ETAA1, NABP1, GABRB3, C11orf71, APPBP2, CALU, P4HTM, FLJ42627, MAPKAPK5, GADD45B, BTBD7, CERS4, CACNG4, XK, ACYP2, POLR3G, ABCD3, XBP1, PPARG, SPAG7, AASS, HNF4G, NPR2, CCDC92, C5,
EIF4EBP2, HAVCR1, CDKN2D, ITGB5, KIF2C, CYP2R1, ATP13A3, CPD, HNRNPA3, ARHGAP26, CD81, HDC, PAX4, ATP5F1D, RBM48, CDC25B, ABCC3, SYK, ABCA4, LHCGR, CDC42EP1, CDC14B, APOE, GTPBP1, ANKRD12,
GNA11, EHD3, NKAPD1, AMPD2, GRN, ASCL1, DSG2, ELP3, CEP72, JUN, PTN, IGFBP2, IQGAP1, CUL9, JMJD7, CASP6, EFCAB11, TENT4A, B3GALT4, CD300A, CDC14A, PKIG, RETREG2, ADAMTS8, TSEN2,
ZC3H7B, ESYT1, LOXL2, H3C11, ABCA2, IGFBP1, CACNG5, PSMB8, DNAJC6, TANK, ARL4D, AMDHD2, CRADD, CD55, EPOR, TBKBP1, PLCE1, DCK, APMAP, KAT6A, CD93, HLA-DRA, DDX28, NPRL2, COL1A1,
CCDC144A, EIF2D, UBQLN2, RNF19A, ACAT2, ASMT, CXCL5, HUS1, TBC1D9, BRAP, NR4A3, FBXO5, PDGFRA, VWA7, DNAH6, EPAS1, KCNJ5, CYP4F11, KDM4A, PRCP, GNS, BAP1, CDKN2A, CXCL3, ATP11A,
KIR2DS5, IL6ST, RNASET2, SIRT3, STIMATE, CLN5, PTGDR, FBXO9, TDRD3, TIMCC, AURKA, NPY, BABAM2, CELF3, FBXL12, HIGD1B, ERAL1, PAX8, ASPH, DFFB, CREB3L1, FOXG1, CRAT, EDDM3B, COMT,
PNMA2, HOMER2, EP300, JPT2, SOX11, CCR9, ABCC6, TRIM13, GUF1, ANKRA2, DCAF11, NOX4, DGCR11, PKP3, CILP, CCDC59, PRKCQ, SPACA9, NFKBIA, CYP2A7, FOSL2, POM121L9P, IFT122, LONP2, RBM15B,
DTNA, ATN1

Down-regulated or lower (153):
AAGAB, ABHD2, ACOT13, ACOT7, ACSL3, ACTB, AGFG1, ANKEF1, ANKLE2, ANKRD27, ANKRD36BP2, ANXA2P3, APAF1, ARHGDIB, ARMH3, ARPC3, ASB1, ASGR1, ATP5PF, BAD, BCL2A1, BTN3A1, C2CD2, CABIN1, CADM3,
CALM3, CALML5, CAPN2, CAPZB, CASP10, CBLB, CBX8, CCNP, CD47, CD6, CD80, CD84, CD86, CDKL5, CEP135, CHIC2, CLDN9, CLINT1, CLPTM1, CNIH1, COPB2, CROCCP3, CTTN, CYP1A1, DAXX,
DHX29, DICER1, DOK1, DPP6, DTNA, E2F3, EFCAB14, EGFR, EIF2B1, ELMO1, EP300, EPHA5, EVA1B, FBN1, FER1L4, FERMT2, FHL1, FKBP4, FLNB, FN1, GABPB1, GABRE, GABRQ, GAD1, GART,
GFI1B, GFRA4, GGNBP2, GPATCH3, GPR25, GPRC5B, GRAMD4, GRK3, GTF2A1, GUCA2B, H2AZ2, H2BC8, HIF1AN, HMBS, HMGCR, HNRNPL, HPGDS, HROB, HSF1, IFRD2, IFT74, IGFALS, IGSF3, IHH, ITGB5,
LILRB3, LOC644450, LPGAT1, LSR, MICALL1, MSH6, MTCL1, MTMR1, MYL9, NIBAN1, NPC1, NR0B1, NR0B2, NR4A2, NUS1P3, OXCT1, PAICS, PCM1, PHC1, PIK3R3, POLR1HASP, PRAMEF11, PSME2, PSMG1, QTMAN,
RECK, RMDN3, SLF2, SMNDC1, STAT5B, TBC1D15, TFDP1, TJP1, TLR4, TMEM242, TNIP1, UBE3C, WNT6, ZMYM2, ZNF783, ZNF787, ZNF79, ZNF821, ZNF839, ZNHIT2, ZNHIT3, ZNHIT6, ZP2, ZPBP, ZRSR2,
ZSCAN12, ZSCAN16, ZYX
